Gene list: Allopurinol_NCI-H661
Species: Homo sapiens
Database: Harmonizome dataset Tahoe Therapeutics Tahoe 100M Perturbation Atlas
Description: Allopurinol perturbation in NCI-H661 cell line (Tahoe Therapeutics)
Set type: drug perturbation
Association: gene-drug perturbation associations by differential expression of gene following drug perturbation
Measurement: gene expression by RNA-seq

Increased expression (100):
COL11A1 HSP90AB1 HSP90B1 PGK1 VIM CDH6 PEG10 EEF2 COL3A1 CALR PTMA HNRNPA2B1 HSPA5 HSP90AA1 PABPC1 LDHA TRIO CSDE1 SF3B1 SRRM2 PPP1R12A FN1 TPT1 PRRC2C COL1A2
BSG HSPD1 KDM3A BAZ2A PCDH9 TOP2A HSPB1 ENO1 MKI67 ERBB4 CSNK1A1 DEK NAP1L1 CENPF RABGEF1 NUCKS1 CEP350 LYST GAPDH PHIP HNRNPU PCLO RLF HNRNPDL SERBP1
CCNA2 RCOR1 ENAH ADGRV1 PARD3B LRRFIP1 TTC3 MACF1 PHF3 PDIA6 PDE4D TNRC6B P4HB GBE1 RSRC2 MED13L ACTN4 YWHAE ANXA2 SUPT5H GSE1 AKAP12 PDIA4 ARL6IP1 TMSB10
NDRG1 EIF1 EIF3H RREB1 DDIT4 RASAL2 B2M GNAS YWHAB USP9X PSMA7 POLR2A RAD21 RAB7A DNAJC1 CTNNA3 CENPE HNRNPR HMCN1 DDX46 SLC2A3 GNPDA1 MYBL2 OAZ1 PFN1

Decreased expression (100):
HDAC9 UACA H1-4 RPS2 ROBO1 PDGFC ITGAV UBR5 BMPR2 NPM1 POTEF NTM SRP54 ARHGAP15 FNDC3A SFPQ MARCHF6 COL5A2 ZNF292 CLASP2 TEX11 CSE1L RERE NR2F1 BACH2
OLA1 PARD3 GARS1 ZBTB35 OGA RPS16 PIAS1 ATAD2 HNRNPM SFRP4 USP3 PRKRIP1 PRKAG2 CAMKMT HS3ST5 H1-5 TNPO3 RRM2 NUP153 TSC22D2 GOLT1B EZH2 MNAT1 COG5 VAPA
ITGB1 YAP1 STRN3 PRTG ZEB2 MEIS2 CLTC MMS22L PICALM TAF1D RC3H1 PSMB7 AFG2A CTPS1 ATP1B3 ARB2A CELF2 VRK2 UBE2D3 ANKRD1 WDR70 PUS7 CEP192 AFF1 DNMBP
URI1 UPP1 HCN1 SRPK2 MAGI3 UBN1 MEF2A PDCD5 LCOR ZNF385D ADNP UBE3D PRKAA1 NHSL1 UBAP2 PSMC2 NALF1 ZFAND3 COMMD1 ANKRD17 DPYD IPO11 COPZ1 RAB10 SLC37A3
